# doxycycline-2737

Organism: Homo sapiens
Source: Harmonizome dataset CMAP Signatures of Differentially Expressed Genes for Small Molecules
Set type: small molecule perturbation
Association: gene-small molecule associations by differential expression of gene following small molecule perturbation
Measurement: gene expression by microarray

Increased expression (98):
NRG1, GSTA3, CST1, ZNF235, PKP3, HEG1, MTSS2, SCN2B, INS, CDH2, LAMA4, COL19A1, CALD1, ARHGEF4, AASS, ART4, GUCY1A1, CLEC10A, INSR, CD6, ZBTB7B, SOX2, COL8A2, TRIM31, HOXA6,
C3orf36, PLCH1, SFTPA2, KCNE2, CLDN3, MRPS18C, KSR1, HAMP, MMP16, DYRK1A, SMR3B, ADGB, IBSP, SPRR1A, IL33R, MAF, GNRH1, THPO, SPAG8, SYT5, BBOX1, TRO, ADRA1A, NLGN1, ENPEP,
FOSL2, FLT3LG, GUCA2A, PKD1L1-AS1, PADI4, NHLH2, PDLIM5, PRB1, MGAT3, SLC6A9, DLGAP1, GABBR2, PTGER3, H2BC15, DNAJB5, RAPSN, CCDC198, PLAT, DIMT1, KCND3, SLC9A2, PDE6C, PAPSS2, OLFM4, TRPC4,
FLJ11292, FGFR2, LMF1, CTAG2, CTSE, DOCK6, KRT31, PDE4DIP, AMACR, FRMPD1, PPP1R2C, IL2, IGH, FPR1, PRB3, CHRNA4, CFB, TMEM212, MAOA, TGFB1, KHDRBS2, TRIO, ABCB6

Decreased expression (98):
ADAMTS1, AMDHD2, ARG1, ASNSD1, BANK1, BTBD18, C8orf44, CAMKMT, CCDC57, CCDC71, CCDC85C, CCT6B, CEP295, CEP97, CHM, CHMP6, COLQ, CRYGC, DCAF13, DDX43, DHRS11, DYNC2H1, EFNA3, EMILIN2, EML4,
ERO1B, FKBP9, FOXN2, GBP2, GID4, GK3, GNA13, GPR22, HAAO, ICAM4, IMPDH1, INCENP, INF2, INPP1, KIF23, KIF3C, LSM14B, LTBP3, LZTS3, MLPH, MNS1, MOCS3, MRPL44, MYOZ3, NFE2L3,
NOD1, NUDT18, PADI2, PCDHGA8, PIR, PLD3, PLEKHF1, PODXL2, POLM, PPP4R3B, PRKAB2, RAC3, RGL1, RHBDF1, RHOH, RNF122, RRAGB, RWDD3, SCG5, SERINC5, SH2D4A, SKA1, SLC15A3, SLC29A3, SLC38A6,
STX11, STX1A, SYNJ2BP, TMEM242, TMEM53, TPM3, TRPS1, TSC22D4, TTC23, TXLNG, ULK1, UPK3A, VN1R1, VPS50, WDR62, ZNF225, ZNF276, ZNF34, ZNF492, ZNF510, ZNF668, ZNF787, ZNHIT2
